Organism: Homo sapiens
Source: Harmonizome dataset CM4AI KOLF21J CRISPRi Gene Perturbation Atlas
Set type: gene perturbation
Association: gene-gene perturbation associations by differential expression of gene A following perturbation of gene B
Measurement: gene expression by RNA-seq

Increased expression (203):
FCRL5, TMIGD1, HTR1B, LOC124900192, OR14A16, ATG9B, DBH, RGS22, FOLR1, WFDC9, MYF6, BSND, PAG1, RNF227, KCNA1, NES, SPINK13, CRIP1, TSPAN16, NPAP1, FGD2, PTTG2, DDX43, SLC5A1, SLC5A9,
MAP3K7CL, CARD16, TBX20, VCX3A, IPO13, SIX2, NDRG1, SCGN, SLC35G5, TCHHL1, CIITA, SHCBP1L, PTGER2, C19orf38, TNIP3, ANKRD34A, BRINP3, TNC, HP1BP3, TM4SF20, SIRPB2, NRAP, OR10A3, GJB3, SLC22A13,
SLC16A6, SULT1A4, PPP5C, CDX4, LOC114841035, CLDN14, KRT86, FAM220A, TBC1D3L, TMPRSS6, TRIM31, SIM2, OR52E4, MT3, HTD2, SMIM36, CIMAP1B, OOSP4A, RHEX, SMIM43, TEX13C, CABCOCO1, GPRASP3, DNAI7, ARMCX5-GPRASP2,
UGT2B7, OVOL3, TACSTD2, AMHR2, SLPI, CBLN3, ANXA13, TMIE, DMP1, KCNT1, GSC, ATP2B3, HTR3C, ABCA8, OSTN, NDP, UBE2E1, MOV10L1, GDF7, GPR83, PTPRH, TRAF3IP2, CARD6, EDN3, SPANXC,
ADAMDEC1, KLF2, BPIFB1, SULT2A1, F2RL2, C11orf16, OR56A4, MRLN, TBC1D28, IHH, ZMYND10, HS3ST5, LRRC32, PCDHGB1, AKR1B10, ZSCAN4, SLC11A1, SLC6A13, PAGE4, GPR61, ZIM2, HIGD2B, NKX6-1, FAIM2, GPRC6A,
SFTA2, BTG4, CLEC9A, TPPP2, IRGM, EMP1, ANKS4B, PATL1, LRRC15, OCM, CFAP61, SLC4A1, GSDMC, PLGLB1, LONRF3, PTGS2, CAND1, CSNK2A3, GSTT2, MPP4, NKPD1, OIT3, ORM2, NLRP5, MAGEC3,
GHRH, CYP4A22, GNG13, TCN1, DAND5, GALNT5, GPBAR1, KCNE2, NEUROG3, CHAT, BIN2, CIB4, ATP8B4, CLCNKB, OR10G3, USH2A, TAS2R46, FAM161B, TRMT1L, ZNF441, MAPK11, HIBADH, DMKN, SFTPD, KCTD19,
LRRC55, TATDN3, NMNAT3, PODNL1, PON1, DMRTB1, CEP41, CLSTN1, AR, PLXNC1, FKBP5, SIRT1, GALNTL6, APBB2, IGFLR1, LSG1, C12orf76, CTNNA1, CTNNAL1, BBS4, TMSB10, ATP5PF, BPNT1, PALM2AKAP2, CSMD1,
PPP2R5C, FANCD2, PLAC8L1

Decreased expression (95):
SLC51B, ABCA12, ITLN2, OR6A2, SLA2, CEBPA, LTB4R, VWA5B1, OR1F1, H2BC12, LIF, CTSO, TFEB, KLHL42, QRFPR, LEFTY2, PDE3B, MAGEH1, LLGL2, RBCK1, SCAMP5, SIX1, PRCD, C1orf167, HLA-DPA1,
NLRP14, IRX3, MMP28, H2BW1, SLC10A4, PCDHB9, PDE1B, C9orf152, CAPN9, AKR1D1, CSF1, PCDHA1, ELF4, CYP2E1, TMEM40, MTTP, CSMD3, GPR22, GAD2, ANPEP, ZBED6, ZC3H18, ZNF703, DCDC2B, DPRX,
PSMD13, CASQ1, EPHA3, RELN, ITGA10, HLA-DOB, TMEM132E, CACNA2D4, SLC34A2, ZNF732, ACTR3C, HSPB2, EBF2, SRPK1, NOXA1, ZC3H14, POLL, PCED1A, TNS3, CADM3, GUCA1A, TTC32, SSH3, C2orf72, BCL2L12,
SLC13A4, TOP2B, TMEM269, CHEK1, PPCDC, ARL17A, CHIC2, FOXL2NB, BPHL, SPRYD7, ZNF571, SPATA45, KBTBD7, VGF, PON2, MAP7D1, KLF8, DNLZ, HLA-DMB, COL4A4

Gene list: MOB2
MOB kinase activator 2.  (NCBI Entrez Gene Database, 81532)
